Gata1 KO mouse GSE40273 sample 1062
Mus musculus, Enrichr library Gene Perturbations from GEO

Study: GSE40273
Set type: genes differentially expressed after knockdown, knockout, mutation or overexpression of the named gene
Resource: http://www.ncbi.nlm.nih.gov/geo/

Up-regulated or higher (299):
Tmem267 Dpp4 Gm15466 Cbfb Tnfsf8 Gm5431 Cbx3 Ptp4a2 Clta Rps27rt Hnrnpf Eps15 Snord15b Ccng1 Fxyd5 Gls Lncpint Tspan31 Rnf138 Ube2l6 Pbrm1 Rap1b Rpl5 Rpl28 Gvin-ps3
Gm5424 Rps27a Ddx6 Snord73b Phyh Gm12250 Hnrnph1 Zup1 Ddx60 Smc6 Nlrc5 Atp11b Srp54c Slc50a1 Hdac2 Mir703 Syncrip Snord14e Snord104 Zc3h11a Grap2 H2-Q7 Igkv1-135 Snora52 Tut4
H2-L Pnn Tgtp1 Fam169b Diaph2 Zfp932 Agfg1 Senp6 Fam177a Akap8 Thy1 Sfi1 Cd164 Tasor2 Rpl35a Rps23 Snord49b Ppia Utrn A130014H13Rik Cxcr3 Hnrnpr Rpl4 Rpl18a Fchsd2
Igkj1 Matr3 Xpo6 Snord61 Hnrnph3 Nxf1 Mtdh Rpl13a Ttc39b Rpl37 Malat1 Rpl17 Snord8 Gbp11 Map4k2 Nemf Taf1 Lpxn Snord33 Mcmbp Msl2 Srgn Rock1 Ppp2r5a Kdm7a
9930111J21Rik2 Igkc Gvin2 Rps8 Bclaf3 Xist Tap1 Lat Arhgap45 Mdm4 H2-M3 Srp54a Gas5 Myl12b Clk1 Rbm39 Zhx2 Tmx3 Gbp3 Ltb Ms4a6c Rnf213 Rpl39 AI504432 Tpt1
Rpl10a Grcc10 Gm5148 Dennd1c Rpl15 Snord82 Dhx15 Srsf5 Rps18 Yme1l1 Cd79a Rps6ka3 Fyb1 Inpp4b Gm5643 Gatad2b Rpl27a Gbp8 Dgkd Supt20 Asxl2 Stat1 Snord14d Rps6 Cxcr4
Stag1 Arf4 Hbb-bt Gbp4 Fubp1 Gm13275 Ly6a Rps3a1 H2-T22 Kdm3b Son Rpl9 Dynlt2a3 Smchd1 Gvin4 Rpl6 Abcb1a Iigp1b Rpl38 Ifi209 Nrp1 Exosc8 Rpl3 Snora23 Gm3579
Il18r1 Luc7l2 Srrm2 Tbc1d8 Hba-a1 Rps3 Macf1 Dnah8 Gm12191 Zscan26 Gvin1 Rny3 Pgm2l1 Serbp1 Igkv4-80 Rpl23 H2-K1 Ptprc Rps14 Dgka Map3k5 AW112010 Zfr Rps15 Gbp5
Ms4a6b Sidt1 Zfp1003 Cd96 Pisd-ps3 Rab11fip2 Ppp3cb Cyld Srsf4 Pik3c2a Izumo1r Itga4 Syngr1 Hbb-b1 Psme1 Cd37 Relch Tnrc6a Cct2 Gimap9 Rbm3 Cd84 Pcbp2 Gimap8 Zmynd11
Ctla4 Mycbp2 Rbm25 Eif2s3x Sh3bgrl Rpl10 Kmt2a Rps29 Eef2 Zfc3h1 Rny1 Nsd3 Pnisr Peli1 Ifi203 Zcchc7 Rpl12 Cert1 Ddx5 Snord16a Tasor Rplp1 Rpl36a Il7r Stag2
Gpr52 Slc14a1 Eif2a Zfp871 Ptma Atp2b1 Luc7l3 H2-Q5 Snora61 Micos10 Rn28s1 Skap1 Fth1 Impact Ppp6r3 Setx Psme2b Irgm2 Gpcpd1 Slc4a1 Rpl21 Srpra Thoc2 Phf20l1 Snord22
Rps16-ps2 Snord32a Rpl32l Klhl6 Nt5dc1 Ssb Gbp7 Scarna17 Rgs1 Rpl34-ps1 Hnrnpa1 Rpl19 Snord68 Micu2 Rack1 Rps5 Ermardl2 Eif4a2 Chd8 Atrx Pmepa1 Snord47 Atm N4bp2l2

Down-regulated or lower (301):
2900097C17RIK, Ablim1, Actb, Actg1, Actr1a, Actr2, Actr3, Add3, Aff3, Arf1, Arf3, Arf6, Arl2bp, Arl5a, Arl6ip1, Arpc5, Asxl1, Atf7ip, Atic, Atp1a1, Atp1b3, Atp5f1b, Atp5f1c, Atp6-ps, Atp6v0c,
AY036118, Baz1b, Bin2, Bnip3l, Btbd1, Btg1, Bzw1, Calm2, Capns1, Cblb, Ccnd2, Ccni, Ccr7, Cct3, Cd2, Cd3g, Cd5, Cd6, Cd81, Cdc42, Cdc42se1, Cdk2ap2, Cfl1, Chd3, Chd4,
Chp1, Cited2, Clptm1, Cmtm6, Cnn2, Cotl1, Csnk1a1, Cyba, Cyp4f18, Dazap2, Dnaja1, Dock2, Dpysl2, Dr1, E130304I02Rik, Ecm1, Eif3a, Eif4a1, Eif4ebp2, Eif4g2, Eif5a, Eif6, Elovl5, Eno1, Ephx1,
Esyt1, Ets1, Ezr, Fau, Foxp3, Ganab, Gapdh, Gata3, Get3, Gimap4, Gimap6, Git2, Glcci1, Gm10481, Gm12070, Gm2a, Gm5177, Gm5523, Gm6682, Gm6981, Gmfb, Gna13, Gnai2, Gpi1, Gpr83,
Gpsm3, Grk2, H2-Q6, H2ac10, H2ac18, H2ac19, H2ac23, H2ac7, H3c10, H3c11, H3c13, H3c14, H3c2, H3c3, H3c6, H4c14, H60b, HIST1H2AP, Hmga1, Hnrnpl, Hnrnpul1, Hsp90ab1, Hspa8, Icos, Ifnar1,
Ift80, Igkv6-15, Ikzf1, Il17ra, Il2ra, Il2rb, Il6st, Ilk, Irf2bp2, Itga6, Itgae, Itgal, Itm2a, Itpkb, Kdm5b, Klf2, Laptm5, Lbh, Lck, Ldha, Lef1, Lfng, Lgals1, Lrrc8c, Lsp1,
Mbnl3, Mcl1, Mcrip1, Mdh2, Mfap1b, Mir207, Mir320, Mir328, Mir598, Mknk2, Mob3a, Morf4l1, Msn, mt-Co2, Mta2, Psap, Mtmr3, Myh9, Myl12a, Nabp2, Nfatc3, Nherf1, Nop53, Nr4a1, Numa1,
Or2z8, Pabpc1, Pdcd4, Peds1, Pfn1, Pglyrp1, Pigt, Pim1, Pitpna, Poldip3, Ppp1ca, Ppp1r9b, Ppp2ca, Ppp6r1, Pqbp1, Prelid1, Prkacb, Prkar1a, Prkch, Prr14l, Cap1, Psenen, Psmd8, Ptk2b, Ptprcap,
Rab35, Rab3ip, Rab5c, Rab8b, Rac2, Rasa3, Rasgrp1, Rbm38, Rftn1, Rhoa, Rhog, Rln3, Rmrp, Rn18s, Rnu2-10, Rpl18, Rpl41, Rplp0, Rprl1, Rprl2, Rprl3, Rps11, Rps2, Rps6ka1, Rpsa,
Rras2, Rrp1, Rtf2, S100a10, S100a11, S1pr1, S1pr4, Satb1, Sdcbp, Sec31a, Selenow, Sell, Selplg, Septin1, Septin7, Set, Sfpq, Sfxn3, Sh2d2a, Sh3bgrl3, Shisa5, Ski, Slc38a2, Snd1, Snrk,
Ssbp3, Ssh2, Stat5a, Stip1, Stk10, Stk17b, Stk24, Sub1, Surf4, Syngr2, Tab2, Tagap, Tcf7, Tgfb1, Tgoln2, Thrap3, Tmbim6, Tmem123, Tmem181c-ps, Tmem229b, Tmem64, Tnfrsf1b, Tnpo1, Lcp1, Tpm4,
Tpr, Tram1, Trib2, Trio, Trpc4ap, Tuba1b, Tuba1c, Tubb5, Uba1, Ubap2l, Ubb-ps, Ubc, Ube2d1, Ube2h, Ube2n, Ubl5, Ubl7, Uck2, Ucp2, Ugcg, Vim, Wdr1, Wdr82, Ywhaz, Zbtb7b,
Zc3hav1
